Gene set: LJP005 HA1E 24H-XMD16-144-1.11
Species: Homo sapiens
Database: Enrichr library LINCS L1000 Chem Pert
Set type: genes differentially expressed after treatment with a drug or compound
Resource: https://clue.io/

Up-regulated or higher (64):
- H2BC12L (H2B clustered histone 12 like)
- UQCRQ (ubiquinol-cytochrome c reductase complex III subunit VII)
- EIF1AY (eukaryotic translation initiation factor 1A Y-linked)
- BTG1 (BTG anti-proliferation factor 1)
- HOXB6 (homeobox B6)
- H1-2 (H1.2 linker histone, cluster member)
- H2BC10 (H2B clustered histone 10)
- H4C3 (H4 clustered histone 3)
- PHYH (phytanoyl-CoA 2-hydroxylase)
- IGFBP2 (insulin like growth factor binding protein 2)
- AOC1 (amine oxidase copper containing 1)
- VNN1 (vanin 1)
- PIK3R3 (phosphoinositide-3-kinase regulatory subunit 3)
- CA2 (carbonic anhydrase 2)
- CAMK2N1 (calcium/calmodulin dependent protein kinase II inhibitor 1)
- DLX5 (distal-less homeobox 5)
- CTSG (cathepsin G)
- DDX3Y (DEAD-box helicase 3 Y-linked)
- NID1 (nidogen 1)
- TPD52L1 (TPD52 like 1)
- ITGA6 (integrin subunit alpha 6)
- CFI (complement factor I)
- KIZ (kizuna centrosomal protein)
- RRAGD (Ras related GTP binding D)
- CHI3L1 (chitinase 3 like 1)
- PRTN3 (proteinase 3)
- TBC1D8 (TBC1 domain family member 8)
- STXBP1 (syntaxin binding protein 1)
- H2BC6 (H2B clustered histone 6)
- HOXB2 (homeobox B2)
- UCP2 (uncoupling protein 2)
- HECA (HECA ribonucleoprotein granule regulator)
- FGF9 (fibroblast growth factor 9)
- H2AC6 (H2A clustered histone 6)
- H2BC7 (H2B clustered histone 7)
- SULT1C2 (sulfotransferase family 1C member 2)
- H2BC9 (H2B clustered histone 9)
- H2BC12 (H2B clustered histone 12)
- SAT1 (spermidine/spermine N1-acetyltransferase 1)
- KRT23 (keratin 23)
- ID4 (inhibitor of DNA binding 4)
- MS4A3 (membrane spanning 4-domains A3)
- LAMP2 (lysosome associated membrane protein 2)
- MSX1 (msh homeobox 1)
- ITGA10 (integrin subunit alpha 10)
- ELANE (elastase, neutrophil expressed)
- S100A9 (S100 calcium binding protein A9)
- AZU1 (azurocidin 1)
- SCNN1A (sodium channel epithelial 1 subunit alpha)
- MEF2A (myocyte enhancer factor 2A)
- MAN1C1 (mannosidase alpha class 1C member 1)
- ANXA1 (annexin A1)
- SCGB2A1 (secretoglobin family 2A member 1)
- IGHMBP2 (immunoglobulin mu DNA binding protein 2)
- SLPI (secretory leukocyte peptidase inhibitor)
- SELENOP (selenoprotein P)
- H2BC5 (H2B clustered histone 5)
- RNASE2 (ribonuclease A family member 2)
- AKR1C3 (aldo-keto reductase family 1 member C3)
- PRR15L (proline rich 15 like)
- TXNIP (thioredoxin interacting protein)
- S100A8 (S100 calcium binding protein A8)
- CD9 (CD9 molecule)
- CLU (clusterin)

Down-regulated or lower (72):
- KRT19 (keratin 19)
- XBP1 (X-box binding protein 1)
- IGL (immunoglobulin lambda locus)
- CXCL3 (C-X-C motif chemokine ligand 3)
- PYCR1 (pyrroline-5-carboxylate reductase 1)
- EDN1 (endothelin 1)
- DLK1 (delta like non-canonical Notch ligand 1)
- PTP4A2 (protein tyrosine phosphatase 4A2)
- TFPI2 (tissue factor pathway inhibitor 2)
- CCL2 (C-C motif chemokine ligand 2)
- ADGRG1 (adhesion G protein-coupled receptor G1)
- NFKBIA (NFKB inhibitor alpha)
- TYRP1 (tyrosinase related protein 1)
- EIF4B (eukaryotic translation initiation factor 4B)
- CXCL12 (C-X-C motif chemokine ligand 12)
- TNS1 (tensin 1)
- SQLE (squalene epoxidase)
- MAPK13 (mitogen-activated protein kinase 13)
- IGHM (immunoglobulin heavy constant mu)
- INSIG1 (insulin induced gene 1)
- TUBB2A (tubulin beta 2A class IIa)
- SLC7A5 (solute carrier family 7 member 5)
- VCAN (versican)
- DHCR7 (7-dehydrocholesterol reductase)
- CXCL5 (C-X-C motif chemokine ligand 5)
- NPM3 (nucleophosmin/nucleoplasmin 3)
- ANPEP (alanyl aminopeptidase, membrane)
- ABL1 (ABL proto-oncogene 1, non-receptor tyrosine kinase)
- FABP7 (fatty acid binding protein 7)
- IGFBP4 (insulin like growth factor binding protein 4)
- SFRP1 (secreted frizzled related protein 1)
- RRAS2 (RAS related 2)
- HMGCS1 (3-hydroxy-3-methylglutaryl-CoA synthase 1)
- YWHAE (tyrosine 3-monooxygenase/tryptophan 5-monooxygenase activation protein epsilon)
- CCL8 (C-C motif chemokine ligand 8)
- TNFAIP2 (TNF alpha induced protein 2)
- IL6 (interleukin 6)
- MSMO1 (methylsterol monooxygenase 1)
- TGM2 (transglutaminase 2)
- DHCR24 (24-dehydrocholesterol reductase)
- UCHL1 (ubiquitin C-terminal hydrolase L1)
- EGF (epidermal growth factor)
- HOPX (HOP homeobox)
- IL32 (interleukin 32)
- LDLR (low density lipoprotein receptor)
- CD44 (CD44 molecule (IN blood group))
- CYP51A1 (cytochrome P450 family 51 subfamily A member 1)
- SLC39A14 (solute carrier family 39 member 14)
- SCD (stearoyl-CoA desaturase)
- MOK (MOK protein kinase)
- TNFAIP3 (TNF alpha induced protein 3)
- GNPTAB (N-acetylglucosamine-1-phosphate transferase subunits alpha and beta)
- ICAM1 (intercellular adhesion molecule 1)
- IGFBP3 (insulin like growth factor binding protein 3)
- PRSS23 (serine protease 23)
- SERPINB2 (serpin family B member 2)
- P4HA2 (prolyl 4-hydroxylase subunit alpha 2)
- TFF1 (trefoil factor 1)
- INHBA (inhibin subunit beta A)
- SERPINE1 (serpin family E member 1)
- EMP3 (epithelial membrane protein 3 (MAM blood group))
- FKBP11 (FKBP prolyl isomerase 11)
- LOX (lysyl oxidase)
- GREB1 (growth regulating estrogen receptor binding 1)
- LMCD1 (LIM and cysteine rich domains 1)
- TNFAIP6 (TNF alpha induced protein 6)
- NBL1 (NBL1, DAN family BMP antagonist)
- CXCL1 (C-X-C motif chemokine ligand 1)
- JCHAIN (joining chain of multimeric IgA and IgM)
- NFIB (nuclear factor I B)
- CEACAM6 (CEA cell adhesion molecule 6)
- SEMA3C (semaphorin 3C)
